Gene list: Genes Down-Regulated In dSPNs Of R6/2 Vs WT PMID32681824
Species: Homo sapiens
Database: Enrichr library HDSigDB Human 2021
Study: PMID:32681824
Set type: gene signatures collected for Huntington's disease research
Resource: https://www.hdinhd.org/

Genes (731):
ABCB9, ABHD2, ABI1, ABI2, ABI3BP, ABLIM2, ACAP2, ACP1, ACTN1, ACTN2, ACVR1, ACVR1C, ADAM23, ADAMTS2, ADAMTS3, ADCY5, ADCY9, ADD1, ADD2, ADGRB1, ADGRB2, ADGRB3, AFF3, AGAP1, AGAP2,
AGFG2, AGO4, AHCYL1, AHCYL2, AJAP1, AKAP8L, AKAP9, AKT2, ALCAM, AMZ1, ANGEL2, ANK3, ANKRD11, ANKRD13A, ANKRD33B, ANKS1B, ANO2, ANO3, AP1S1, AREL1, ARF3, ARGLU1, ARHGAP10, ARHGAP20, ARHGAP32,
ARHGAP33, ARHGEF2, ARHGEF9, ARL15, ARMC9, ARPP19, ARPP21, ATF6, ATP1A1, ATP2B1, ATP2B2, ATP6V0B, ATP8A1, ATRNL1, ATXN1, AUTS2, B3GALT1, B3GALT5, BABAM2, BAIAP2, BBS9, BCL11B, BCR, BMP6, BRINP1,
BRK1, BSN, C1QTNF4, C2CD2, C2CD5, C8orf44-SGK3, CA11, CA12, CABP1, CACNA1C, CACNA1E, CACNA1I, CACNA2D3, CACNB2, CACNB4, CACNG3, CACNG4, CADM2, CALM2, CALM3, CALN1, CAMK1D, CAMK2A, CAMK2B, CAMK2N1,
CAMK4, CAMKK2, CAMKV, CAP1, CAP2, CATSPERE, CBFA2T3, CCDC187, CCDC88C, CCM2, CCND2, CDC40, CDC42EP3, CDH11, CDH13, CDH4, CDH8, CDH9, CDK17, CDK19, CDKL5, CDYL2, CELF1, CELF2, CELF3,
CELF5, CENPP, CEP126, CEP128, CFAP74, CHD2, CHD4, CHN1, CHRFAM7A, CHRNA7, CHST1, CHST11, CIPC, CIT, CKB, CLIP4, CLMP, CNKSR2, CNNM2, CNR1, CNTN4, CNTN5, CNTNAP3, CNTNAP3B, CNTNAP3C,
COBL, COCH, CORO2B, CPLX2, CPNE5, CRACDL, CROCC, CRTC1, CSMD1, CSMD3, CTDSPL, CTNNA1, CTNNA3, CTTNBP2, CX3CL1, CYFIP2, CYLD, CYRIA, DAB1, DACH1, DAGLA, DBP, DCAF6, DCC, DCLK1,
DCLK3, DENND4A, DEPTOR, DGKB, DGKH, DGKI, DGKZ, DHX32, DIAPH2, DLGAP2, DLGAP3, DMTN, DNAH6, DNAJC7, DNMT3A, DOCK3, DOCK4, DPP10, DPY19L3, DRD1, DTNB, DUSP12, DYM, DZANK1, EFR3B,
ELAPOR1, ELK3, ELMOD1, EML1, EPB41L1, EPYC, ERC2, ETNK1, FAM110B, FAM171A1, FAM184B, FAT3, FCHO1, FGF14, FHIT, FLRT3, FNBP1L, FNDC9, FOXO1, FOXP1, FRAS1, FRMD4B, FRMPD4, FSTL4, FUT9,
GABBR1, GABRA4, GABRD, GABRG3, GALNT1, GALNT14, GALNT17, GALNT18, GAREM1, GAS7, GCNT2, GFOD1, GHR, GIPC2, GLCE, GLI3, GLP2R, GNAL, GNAO1, GNB5, GNG7, GPCPD1, GPM6B, GPR155, GPR158,
GPR88, GPRIN3, GRIA2, GRIA3, GRIA4, GRID1, GRIK2, GRIK5, GRIN1, GRIN2A, GRIN2B, GRIPAP1, GRM1, GRM3, GRM4, GRM5, GRM7, GSDME, GSG1L, GSK3B, GUCY1A2, HACE1, HDAC9, HECW2, HIPK4,
HLF, HMGCLL1, HOMER1, HPCA, HS3ST4, HS6ST3, ICAM5, ICE1, IGSF21, IGSF9B, IL1RAPL1, IL1RAPL2, IMPG1, INF2, INPP4A, IQGAP2, IQSEC1, IQSEC2, ITGA5, ITGA9, ITPKA, ITPR1, IVNS1ABP, JAKMIP1, JCAD,
JPH1, JPH4, KALRN, KAZN, KCNA4, KCNAB1, KCNB1, KCND2, KCNH1, KCNH3, KCNH4, KCNIP2, KCNIP3, KCNJ4, KCNK2, KCNMA1, KCNQ2, KCNQ3, KCNQ5, KCNT1, KCTD1, KCTD16, KCTD17, KDM3A, KDM7A,
KIAA0232, KIAA0319, KIAA1217, KIAA1549L, KIF17, KIRREL3, KLF9, KLHL2, KLHL29, KSR2, LDLRAD4, LIMCH1, LMO2, LMO4, LMTK2, LRBA, LRRC10B, LRRC3B, LRRC4C, LRRC7, LRRK2, LRRN2, LRTM1, LYNX1, LYNX1-SLURP2,
LYST, LZTS1, LZTS3, MACROD2, MAN1A1, MAN1A2, MAN1C1, MAN2A1, MAP3K3, MAP7, MAPK1, MAPK4, MAPT, MARK1, MARK2, MAST3, MATK, MBNL2, MBP, MCF2L, MCTP1, MDGA2, MDK, MEF2D, MEI4,
MEIS2, MGAT5B, MGLL, MICAL3, MICU1, MINK1, MME, MMP16, MPP7, MPPED2, MPRIP, MSRA, MTCL1, MYH10, MYO18A, MYO3B, MYO5A, MYT1L, NAA40, NAALADL2, NAV2, NBEA, NCAM2, NCKAP1, NDFIP2,
NDRG4, NEBL, NECAB2, NEDD4L, NEGR1, NETO1, NETO2, NEURL1, NEXN, NFX1, NGEF, NHSL2, NIN, NKAIN2, NLGN1, NMNAT3, NNAT, NOPCHAP1, NPAS2, NPTN, NRG1, NRG2, NRGN, NRXN3, NSF,
NSG2, NTM, NTRK3, NUP35, NUP93, ODF2, OPCML, OSBP2, OSBPL8, OXCT1, P4HA1, PACS1, PACSIN1, PALM, PARD3, PBX3, PCMTD1, PCP4, PCSK2, PDE10A, PDE1B, PDE1C, PDE4A, PDE7B, PDE8A,
PDE8B, PDPK1, PDPK2P, PDZD2, PELI2, PENK, PGBD5, PHACTR1, PHC2, PHEX, PHF24, PI4KA, PIAS1, PIGK, PIK3C2B, PITPNC1, PITPNM2, PITPNM3, PKIG, PLA2G3, PLCB1, PLCL2, PLD5, PLEC, PLEKHA5,
PLEKHA6, PLEKHG5, PLK2, PLPPR1, PLXNA2, PMEPA1, POU2F2, PPARGC1B, PPP1CB, PPP1R16B, PPP1R1A, PPP1R1B, PPP1R2, PPP1R2B, PPP1R2P1, PPP1R9A, PPP2R2A, PPP2R2C, PPP3CA, PPP4R4, PRELID3A, PRIMA1, PRKAR2B, PRKCB, PRKCE,
PRKCG, PRKCH, PRKCI, PRKCZ, PRKD1, PRMT8, PSAT1, PTCH1, PTCHD1, PTK2B, PTPN5, PTPRN, PTPRN2, PTPRT, R3HDM1, RAB40A, RAB40AL, RAB40B, RAB40C, RABGAP1L, RALGAPA2, RAMP1, RAP1GAP, RAP1GAP2, RAPGEF4,
RARB, RASD2, RASGEF1A, RASGEF1B, RASGRP1, RASGRP2, RASSF8, RBFOX1, RBFOX3, RBMS1, RBMS3, RCAN2, REEP1, RELN, REPS2, RERG, RGS11, RGS17, RGS20, RGS7BP, RGS9, RHBDL3, RHOBTB2, RIC8B, RMND5A,
RNF103, RNF112, RNF144A, RNF150, RNF207, ROCK2, ROR1, RORA, RPH3A, RPS6KA5, RTN4RL1, RUNX1T1, RXRG, RYR1, RYR2, RYR3, S100PBP, SAMD12, SAMD5, SASH1, SCAMP1, SCMH1, SCN3A, SCN4B, SCN8A,
SCRN1, SEC14L1, SELENOI, SERPINE2, SERTAD2, SESN1, SESN3, SEZ6, SGK1, SGK3, SGSM2, SH3GL3, SH3KBP1, SH3PXD2A, SH3RF2, SHANK3, SHB, SHISA7, SHISA9, SIL1, SIPA1L1, SKI, SLC12A5, SLC22A23, SLC24A2,
SLC24A4, SLC25A23, SLC25A25, SLC2A13, SLC35F3, SLC4A4, SLC6A1, SLC6A6, SLC8A2, SLC8A3, SLC9A1, SLIT3, SLMAP, SMAD3, SMARCC1, SMG5, SMURF1, SMYD3, SNTB2, SNTG2, SORBS1, SORBS2, SORCS1, SORCS2, SORT1,
SPAG5, SPATA13, SPATA16, SPATA6L, SPEG, SPOCK1, SPOCK3, SPTB, SPTBN4, SRCIN1, SREBF2, SRGAP1, SRRM3, SRSF7, SSBP2, SSBP4, SSR1, ST3GAL5, ST6GALNAC3, ST6GALNAC5, ST8SIA3, STAU2, STK32A, STOX2, STRIP2,
STRN, SUN2, SV2C, SVIL, SYN3, SYNDIG1, SYNDIG1L, SYNE1, SYNPO, SYNPO2, SYNPR, SYT1, SYT6, SYT7, SYT9, TAC1, TACC1, TBC1D30, TBC1D4, TBC1D8, TBL1X, TBL1Y, TEF, TESC, TFDP2,
TGFA, TGFBR3, THBS3, THRA, THSD4, THSD7A, TIAM2, TLE1, TLK1, TMEM132B, TMEM158, TMEM191B, TMEM191C, TMEM44, TMOD1, TNIK, TNRC6C, TOMM70, TPM1, TPST1, TRAIP, TRANK1, TRIM35, TRIM46, TRIM9,
TRPM3, TSPAN7, TSPOAP1, TTC19, TTC3, TTC8, TTLL11, TTYH1, UBE2G1, ULK4, UNC13A, UNC13C, UTRN, UXS1, VAT1L, VTI1B, WASF1, WDR17, WIPF3, WSCD2, WWC1, YPEL2, YWHAZ, ZDHHC14, ZFYVE28,
ZMAT4, ZMYND8, ZNF385B, ZNF462, ZNRF3, ZSWIM5
